Organism: Homo sapiens
Source: Enrichr library LINCS L1000 CRISPR KO Consensus Sigs
Set type: genes differentially expressed after knockdown, knockout, mutation or overexpression of the named gene
Resource: https://maayanlab.cloud/sigcom-lincs/#/Download

Up-regulated or higher (245):
ACTL6A, ADAMDEC1, ADARB1, ADIPOR2, AKR7A2, AKT1, ALDH3A2, ALG6, AMD1, ANP32A, APOBEC3G, APOC1, AQP5, ATAD2, ATP13A3, ATP2B4, ATP2C1, ATP6V0E2, BAG2, BANK1, BIN2, BPI, CA11, CA9, CAMK1,
CAPN1, CAPZB, CASC3, CCNA2, CCNB1IP1, CCNB2, CCNL2, CD2, CD40, CD82, CDK2AP1, CDKN2C, CEACAM8, CEP70, CHI3L1, CHKA, CITED2, CKB, CLDN4, CLEC7A, CNN3, CNOT8, COL4A5, CP, CRLF1,
CRYM, CST6, CSTA, CTSH, CXCL13, CXCL9, CYP1B1, DBF4, DCK, DHPS, DLG1, DMXL2, DNAJA3, DUT, ECHDC2, ECT2, EDEM3, EDRF1, EFEMP1, EFHC2, EHBP1, EHF, EIF2AK1, ELP1, EMX2,
ENC1, ENO2, EPHA4, EPS8, EVL, EYA2, EZH2, F5, FAM3C, FAM8A1, FCER2, FIS1, FXYD3, GABRP, GADD45G, GALNT12, GANAB, GCNT1, GLRX5, GNAS, GNG10, GRIA2, GSAP, GSPT1, GSTA4,
GTF2A2, HLF, HNMT, HPGD, HS3ST1, IDO1, IGHMBP2, IL1RN, IMP3, IMPA2, INSIG2, IPCEF1, KIF20A, KLHDC3, KRT7, LGALS2, LGR4, LGR5, LMO4, LOX, LRBA, LRIG1, LTF, LYST, MAD2L1,
MAMLD1, MEIS2, MET, MNDA, MPP1, MS4A3, MTMR1, NCOA4, NDRG2, NFATC3, NHERF1, NMB, NME4, NMU, NNT, NPTN, NPY, NR2F1, NRGN, NUPR1, NUSAP1, NXN, P4HB, PAK1, PCLAF,
PCP4, PDGFC, PDZRN3, PGC, PHACTR2, PITX1, PKM, PLBD1, PLCB1, PLOD2, PLS1, PPFIA4, PPL, PPM1H, PPP3CB, PRAME, PRC1, PRDX2, PREPL, PRP4K, PSIP1, PSMD3, PTMS, RAB38, RABL6,
RACGAP1, RAD23B, RALB, RASGRP1, RER1, RHOA, RMND5B, RNF130, RPL10, RXRA, S100A2, S100A8, S100A9, SERPINF1, SFTPA2, SFTPB, SGMS1, SH3BGRL, SH3GLB2, SIAH2, SLC15A2, SLC16A1, SLC25A14, SLC37A4, SLC44A4,
SLC6A14, SMARCA1, SNCA, SNX10, SPAG4, SPTSSA, SRC, SRP54, STK26, STMN1, SVIL, TACSTD2, TADA3, TCF12, TGM2, THAP12, TIA1, TM7SF2, TMEM123, TMEM126B, TMEM158, TMSB15A, TNC, TNFSF10, TOM1L1,
TOP1, TOP2A, TPD52L1, TPSAB1, TPSB2, TRIB2, TRIM37, TSPAN6, TTC3, TTK, TYMS, UBL3, UBXN2B, UQCRFS1, VAMP7, WFDC2, YME1L1, ZBTB18, ZDHHC6, ZWINT

Down-regulated or lower (249):
ABCA8, ABCB1, ACAA2, ACAT2, ACD, ACKR3, ADAT1, ADD3, ADGRG2, ADIRF, AEBP1, AKAP12, AKR1C1, AKR1C2, ANK2, AQP1, AREG, ASS1, ATF3, ATG3, ATP10B, ATP8B1, AUTS2, BCAS1, BGN,
BHLHE41, BMP2, CALB1, CALCA, CARD10, CASP10, CCN1, CCN2, CD200, CD93, CDH1, CDH17, CDKN1A, CEACAM5, CEACAM7, CEMIP, CFD, CFDP1, CGA, CHAC1, CHST15, CLDN5, CLEC11A, CLIC5, CNOT4,
COL14A1, COL1A1, COL2A1, COL6A1, COL6A2, CRABP1, CTNND1, CX3CR1, CXCL12, CXCL14, CYB5R2, CYTL1, DHRS2, DLK1, DNAJB4, ECM1, EEF1A2, EFNA1, ELF1, ELOVL1, ERG, F2RL1, FABP1, FABP4, FABP5,
FAM107A, FAR2, FBLN5, FBXO2, FCGBP, FERMT1, FEZ1, FGFR1, FILIP1L, FN1, FRZB, FSCN1, FXYD5, G0S2, GAL, GALNT6, GAS2, GAS6, GLDC, GPA33, GPX2, GREM1, GRK5, HAUS2, HEPH,
HMGCS2, HMOX1, HOMER1, HOXD1, HSPA1A, HSPA2, HSPA6, HTRA1, ID3, IER3, IER5, IFI16, IFI27, IFI6, IFIT3, IGF1R, IGF2BP2, INHBA, IRF7, ISG15, ISG20, ITM2C, JAM3, KCNJ16, KLF6,
KRT14, KRT20, LAMC2, LEFTY1, LGALS3BP, LGALS4, LPAR1, LPIN1, LPL, LSM5, LYPD1, MAP1LC3B, MAP7, MCAM, MEAK7, MFAP3L, MGLL, MME, MMP1, MMP2, MMP3, MT1H, MT1HL1, MT1X, MUC2,
MX1, MYH10, MYO1D, NAP1L2, NEFH, NID2, NLGN4X, NNMT, NOLC1, NPIPB3, NPTX2, NSG1, NTRK2, NUP93, OXTR, PAPSS2, PARP12, PCDH9, PCSK1N, PDGFD, PDGFRL, PEG10, PEG3, PELI1, PFKFB3,
PIP, PLEKHM1, PLLP, PQBP1, PROM1, PRR5L, PSMD11, PTHLH, PTPRN2, PUF60, PXDN, QPRT, RAPGEF5, RBP4, RCAN1, RCN1, RFTN1, RGS3, RGS5, RRAGC, RYBP, SCG2, SCG5, SCGB2A1, SCGB2A2,
SEMA5A, SFRP4, SGCE, SHB, SLC12A2, SLC26A3, SLC30A1, SLC39A8, SLC67A1, SLC7A11, SLCO3A1, SNX7, SP100, SPINK1, SRPX, SRPX2, STK10, SUPV3L1, SWAP70, SYNM, SYNPO, TAC1, TAGLN, TCF7, TCP1,
TFPI2, THBS1, THBS2, TM9SF3, TMEM176A, TMEM176B, TNFAIP3, TPBG, TPD52, TRIM36, TTC39A, TUBB2A, TUBB2B, TUFT1, TWIST1, UCHL1, UPP1, VAT1, VNN1, VWF, WDR45, ZFP36L2, ZNF160, ZNF721

Gene set: SLC7A14
